Organism: Homo sapiens
Source: Harmonizome dataset NIBR DRUG-seq U2OS MoA Box Gene Expression Profiles
Set type: drug perturbation
Association: gene-drug perturbation associations by differential expression of gene following drug perturbation
Measurement: gene expression by RNA-seq

Increased expression (2):
LBHD1, RHOG

Decreased expression (3):
ZNF530, VPS26B, ROBO3

Gene list: AA-14-SG39_10uM
Dose=10uM, (2R)-2-[(4-phenoxyphenyl)sulfonylamino]-5-(1,1,3-trioxo-1,2-benzothiazol-2-yl)pentanoic acid (Novartis, 22083924)
Link: https://pubchem.ncbi.nlm.nih.gov/compound/22083924
